Organism: Homo sapiens
Source: Harmonizome dataset LINCS L1000 CMAP CRISPR Knockout Consensus Signatures
Set type: gene perturbation
Association: gene-gene associations by differential expression of gene A following perturbation of gene B
Measurement: gene expression by L1000 assay

Increased expression (249):
SMC1A, HSPA1A, PCNA, SLC25A46, TSC22D2, STC2, ACSL1, XIC, MET, SLC19A2, PHACTR2, CPD, MAN2A1, CAB39, TBC1D9, RBPMS, IL6ST, TXNDC9, SLC38A1, DSE, TLR4, HSPB8, AMOTL2, GOLM1, GLUL,
LSM5, ANXA3, MRPS30, CYP2E1, JMJD6, CHAC1, CTSZ, GADD45B, HSPA4L, CDO1, PCLAF, DDX3X, ELL2, RPS27L, EHHADH, SCGB2A2, CTH, CLPX, S100P, TGFBI, RHOB, SHTN1, CD14, MAGEA12, ORM1,
ZIC1, MYO1B, HACD3, KMT5B, PUDP, GBA1LP, MYO6, CYP2C8, PLK2, CKS2, EZR, DPP8, FRS2, BIK, EIF1AX, SETBP1, FMO3, PTER, SLC1A3, RREB1, SERPING1, MAGEA3, IGHMBP2, HSPE1, AZGP1,
PRRC2C, CHORDC1, PSG5, ANKRD12, SLC38A4, TMEM176B, CD163, CHIC2, SRSF1, FUCA1, DDX21, CNOT4, PLOD2, YTHDC1, UGT2B4, CDV3, MIR22HG, BHMT2, EFR3A, F13A1, NNT, MAFB, CCNB1, WAPL, ZFAND5,
CHI3L1, SCAMP1, CITED2, ERBIN, TAF9, MYC, GFRA1, ZNF281, NOTCH2NLA, SLCO4A1, GRB14, PFKFB3, EGR1, HNRNPD, INHBE, ACKR3, NAT1, FNDC3B, GOLPH3, AUTS2, NNMT, RAB5A, SCARB2, KDM6A, TDO2,
MTUS1, LECT2, C4BPB, CSNK1A1, SALL1, INPP4B, DYNLL1, ZBTB35, LONP2, GPR37, LTF, MOB4, LOX, UBE2B, CASP3, HEBP2, CEMIP, SLC2A2, TPM4, DUSP3, ATG3, SLCO1B1, SOD2, STAT6, CCL2,
HSPA6, RNF111, KAT6B, TPBG, HPX, DYRK3, ADH1A, AREG, ALDH2, SLC2A6, C9, SPTAN1, TYMS, RHOBTB3, GASK1B, DDAH1, WTAP, DRAM1, ANO1, RUFY3, NUDT9, ARHGDIB, CTDSP2, NPC1, MMP9,
APCS, CHI3L2, SLC38A2, WDFY3, PPP2R1B, CREBZF, CPB2, TARS1, FBXO2, SH3BP4, AFF1, CDH2, MFSD1, CAV2, TPD52L1, MAB21L1, SULT1C2, TUT7, GSTA1, ATP6V1C1, PIK3R4, TCF12, TRIB3, TMCC1, ABCB4,
PTBP3, OXTR, EREG, HNRNPDL, MCL1, PURA, PRRG1, VTN, OXSR1, SNRNP200, SC5D, EPB41L3, SLCO1B3, SLC31A2, SRD5A1, SLC35D1, SPP2, UAP1, ZNF165, FRYL, SAP30, WBP11, ANGPTL3, CFD, FILIP1L,
POLR2D, ELF1, IL6, SFPQ, VCAM1, CRP, BCAT1, ZNF91, HMGCS2, FXYD5, ING3, HECA, RNF4, USP6NL, PWP1, WAC, CDS2, TCP1, F7, RBM39, DOCK9, NCOA6, MS4A3, MBNL2

Decreased expression (250):
IFI44L, IFI6, HOPX, CASP10, RPS4Y1, IFIT1, SNCA, MX1, KDM5D, EIF1AY, IFI44, SFRP1, HERC6, RSAD2, OAS3, APOBEC3G, JCHAIN, SPON1, DDX60, IFITM1, MX2, OAS1, MDK, OAS2, CCL5,
LGALS1, AQP3, GALC, H1-2, CLIC5, ISG15, HERC5, IFIT3, USP18, WT1, BST2, TUBA1A, RARRES1, TP53I3, CYP4B1, SLC44A4, AKR7A2, SERPINE2, DCXR, PNMA8A, GRB7, ADD3, RNF144A, SPINT2, ATP11B,
NVL, AKR7A3, DDX3Y, CSGALNACT1, LAPTM4B, ZNF185, DLK1, ACTA2, WNT5A, SPARC, SERPINB6, IGFBP2, AMMECR1, CDC42EP3, SLC47A1, COCH, CD48, MAL, ID1, BHLHE41, VIM, GMPR, GUCY2C, SLC6A8, ACOT7,
ALDH5A1, XYLT1, ETFB, LAMP3, COL4A6, NIPSNAP2, CD52, STUB1, SPOCK2, PCYOX1L, NTRK2, STOML2, CXADR, IFI27, HSP90B2P, NR2F1, DHRS11, BACE2, C1orf115, PTGER2, KRT5, MMP7, PRUNE2, LOXL1, RPS6KA1,
PSMD10, NTS, GSTP1, TGFBR3, KRT14, GYPC, PSMB9, TSPAN7, PCSK1N, NPR3, UBE2L6, DEGS1, A2M, CEL, ANOS1, CIRBP, AQP1, SLAMF7, LY75, GNPTAB, MARCKSL1, IRF7, TMEM164, INAVA, COG7,
RFC5, ECI2, FZD1, HSPA12A, MAP2K6, RIGI, WFS1, EHF, AKR1C3, PF4, CRIP2, PTPRN2, DCK, ZMIZ1, ATP1A1, BIRC3, SLC15A2, OASL, EAF2, LPAR6, TMEM158, SYNGR2, MBOAT7, PRKCA, ABCC4,
KRT6A, LAMP5, CETN2, KRT6B, IGFBP4, SELENOW, ARPC1A, ASH2L, TM7SF2, TBC1D31, NID2, ANO10, SLC1A1, MALL, BAMBI, PNMA1, CDKN2C, PRELP, WFDC1, ODC1, AKT1, MLEC, MIA, COLEC12, TYRO3,
BPHL, H2AC6, AP3M2, LDOC1, TARBP1, DGKZ, IFI35, THAP12, SV2A, PGAP4, MZB1, POLE2, PDE9A, COL6A3, GOLGA8H, TEAD4, CLDN8, ACP3, ABLIM1, HAT1, DNAJC12, NPDC1, RNF128, BATF3, BEX3,
CRYM, SRPX, CEACAM5, KLK10, SLF2, PDZRN3, PGAP3, BCR, PLAT, H2BC5, AHSP, RTP4, CD8A, TOMM34, BIRC5, RCBTB2, SVIL, H2AC25, VWA5A, LMNB2, BMP7, DYNC2H1, BCL2A1, SFRP4, ADSL,
FMO1, SOX10, GJA1, CD9, COL18A1, STON1, SIVA1, EMILIN1, WWTR1, IFIH1, ECH1, AKR1A1, LCP1, RAMP1, CCDC92, HBD, P4HB, SLC4A4, GATD3, SLC25A12, TSPAN12, PSIP1, RHOC, FSCN1, PCGF2

Gene set: SLC19A1
solute carrier family 19 (folate transporter), member 1. The membrane protein encoded by this gene is a transporter of folate and is involved in the regulation of intracellular concentrations of folate. Three transcript variants encoding different isoforms have been found for this gene.[provided by RefSeq, Mar 2011] (NCBI Entrez Gene Database, 6573)
Link: https://ncbi.nlm.nih.gov/gene/6573
